Organism: Homo sapiens
Source: BioGRID ORCS
Library: GECKO v2 (CRISPRn, knockout, Cas9)
Format: Pool, positive and negative selection
Genes scored: 18567
Analysis: MaGeCK
Hit criterion: Score.2 (p-Value) < 0.05
Study: Xiao T (2018), PMID 29987050

Hits (968):
H4C15, PPM1D, WASHC1, PECAM1, RPS28, RPL32, RPL13, WDR74, NELFCD, BRIP1, FOXA1, CCNA2, GATA3, RPL17, POP5, RPL3, LINC02875, SAMD4B, RPL37A, CRKL, RPL38, PFDN4, RRAGA, RACK1, CYP24A1,
NUDT4, DNM2, GMPPB, ANP32E, PDCD2, REXO1L1P, PHB2, PARD6B, NBPF1, RPL18, MYC, TCP1, NBPF4, BOLA2B, H2BC21, TBCA, AK6, CWC25, THOC1, UBE2M, REV3L, SULT1A4, RRP9, FARSB, SOD2,
TUBGCP4, CHMP6, NPM1, CRCP, EIF3D, PCNA, PTMA, PPIAL4F, TAF8, PRPF38B, ROMO1, RPS5, INO80C, KATNB1, INTS2, LMX1B, RPL21, ELP6, CTDP1, BARD1, ZNF492, PSMB3, CENATAC, TMEM183BP, SRSF2,
POLR2D, WDR59, STX4, RPS4X, HEATR1, DUT, RPL11, TOMM70, TFAP2C, ATP5F1A, THAP1, HYOU1, TBX2, POLR2L, EIF2S3, POLR2I, SNAPC2, GGTLC2, TLCD1, H2AC19, MRPS12, DDX46, EIF1, BRF1, MRPS21,
AKT1, IGSF3, ATP13A1, MED11, EEF1B2, EIF6, CCT8, RPS18, SLC25A24, METTL2A, DET1, PPP4C, RNPS1, MARS2, KMT2B, RING1, YKT6, DHX33, NCOA3, GOLGA6L10, ATP6V0C, RPLP2, SMU1, SRSF3, SNRPD1,
LRATD2, ALDOA, CFAP46, NUDT21, VPS28, NDUFB10, ARHGDIA, SUMO2, GOLGA6L4, EIF3K, PIAS3, RPL13A, OR5M1, LARS2, SS18L2, ZNF217, RPS11, RAD21, CCT4, RPS19, CD79B, RPS21, SART3, NPEPL1, RPL19,
HSPE1, DDX20, ANKRD40, SLC7A6OS, SCRN2, CIAO2B, SNAPC3, PSMG4, TMEM230, DUSP4, HYAL3, VMA12, SF3A2, EIF2B2, DYNLRB1, SF3B4, SFPQ, RAP2B, PDE4DIP, EIF3I, MGAT2, SNRNP25, SKIC8, GINS2, IMP4,
NUP93, TNFAIP8L2-SCNM1, MAT2A, MDN1, NUDT17, EXOC8, U2AF2, CORO1A, MRPL4, CDC45, ELL, BCAS2, RPLP1, POLR3K, GNAS, RPS15A, TAF13, SMARCD2, BNIPL, AQP11, TRAPPC1, PHC3, SPC24, SBNO1, CHMP1A,
NOSIP, SEMA3C, SLC29A4, GAPDH, SCARF2, ZNHIT2, RPS10-NUDT3, PRIM1, MAZ, TRMT112, SF1, ESR1, CENPM, TRIP13, ASH2L, MTMR11, NFS1, RPS20, SLC25A19, TEX14, TUBG1, NRAS, H3-3B, RPF2, ETNK2,
SFT2D3, MKS1, NPY4R, GEMIN5, FDPS, ZBTB42, PREX1, PRICKLE2, GPHRB, NUMA1, SMIM5, SRP68, HDAC3, MRPS31, RPL23A, CADPS, KAT6B, SEH1L, POLR3B, UQCRC1, GOLGA6A, RAN, CSTF1, UXS1, DEFB114,
PLA2G10, H2AC20, ONECUT1, KTI12, ISCA2, RPL34, PPM1E, EPX, ENDOU, POLR3E, RIOK1, RRP1, PABPN1, TCFL5, VCP, DOK5, RPL37, POTED, MED1, ZSCAN32, SCRIB, FAM86B2, URGCP-MRPS24, SNRPF, RETREG3,
PCF11, MRPL39, HINFP, SNX22, RNF4, TM6SF2, RNF19A, FBXL12, NIP7, WDR24, THEM4, TRPS1, RPP25, CNGA4, TUFM, RPL26, ATXN1L, RANBP1, APRT, EXOSC10, CTSK, SPATA33, CCAR1, TTYH2, PPP1CB,
DUX4L8, EEF2, H2AZ1, ZNF133, UPF1, OR8K5, BMP7, ASF1B, SEMA6C, NOP16, CENPN, ACTG2, SEC61A1, SUDS3, VAV3, NUDT16L1, SLC71A2, BGLAP, CILP, EIF1AX, MAML1, CYP39A1, TBC1D23, TPGS2, MRPL18,
TUBB1, ACSM1, H1-8, GAS1, METRNL, SUPT16H, RAE1, OTUD6B, SRGAP2C, FAM156A, H2AC13, FOXD4L3, PCGF2, MAX, WDR43, XRCC6, RPS24, PIK3R2, SRGAP2, EIF3CL, PRMT6, MDM4, C1QTNF9B, PDZK1, COPA,
BICDL2, LSM7, LAMTOR5, POP1, GMEB2, ZNF101, PTPMT1, SREK1, AFG2A, EVL, C1orf56, TEX19, SMARCB1, GAS8-AS1, H3C14, NAA10, PDCL3, PGAM1, MRPL34, HMCN1, GNB1L, PMVK, FAM157B, ZNF687, WDR3,
AGAP6, MTRNR2L3, RPL23, PSMB7, SPINK1, STX16, ARFIP2, SAP130, ZEB2, ZNF468, C17orf58, CDC16, KMT2D, LINC03124, SNAPC5, ACLY, NUP210, UBC, DUOXA1, LONP1, IARS2, KCNRG, TXNL4A, CEP170B, HAUS3,
LINGO4, WDR1, DOT1L, N4BP2L2, PLK1, DDX42, DCPS, ZNF831, TBX4, HNRNPU, RPL7, H4C11, IPO5, TAF1D, CPSF6, ERG28, SEC61G, RPS25, VWC2L, UBE2O, UBE2I, ALDH18A1, PRDX6, RRP15, FSCN2,
IST1, TUBA1B, RPS26, CTCFL, NPL, SKA2, KCNC2, ZNHIT6, PHTF1, KCND3, KBTBD3, REST, CTNS, ZNF595, PTGES3L-AARSD1, EIF3F, TNRC6C, RMP64, SETD1A, PMF1, PSMB11, PIGS, PLEKHG2, NFE2L2, ORC6,
SNRNP40, ANAPC4, TBC1D24, GABPB2, SNRPD3, DDX18, DDX10, LAT, EFNA3, USP17L15, MRFAP1, BDH2, UGT2B10, CLPB, PSMD7, ARL8A, LETMD1, TRIM28, CASS4, PSMC3, FOXM1, SLC16A7, CDC7, MTSS2, QTRT1,
GRHL2, GNG13, NR1H3, SMC2, PRPF40A, HJURP, FCGR1BP, PYURF, FES, NDUFAF5, TSR3, NARS1, ERH, DDX27, DEFB124, RPL27A, HELZ, NAA38, SLITRK4, RBM39, INTS8, ITPKC, TTF1, TOP3B, WDR82,
SARS2, ADAM10, RPL36, CACNB3, NLE1, OR1S2, RPL18A, NOC4L, HSPA14, NDUFB9, PSMF1, MIF4GD, AIRE, RPA2, RACGAP1, HOXA5, CLECL1, TMEFF1, RTBDN, CDC123, ATP5F1B, CS, OR4F17, RRH, SLC26A9,
PSG3, BRIX1, UFM1, ATP5ME, HECTD1, UFD1, LSR, USF2, DPY19L2, ALG2, ECD, ZBTB46, ARFRP1, UBL5, PRMT5, FCGR1A, TRIM37, GPN3, CBLL2, TMEM258, NFE2L3, IGLL1, TSR2, GFER, CFAP92,
INHBB, BCL2L1, STXBP3, DNAI3, RCCD1, CIC, KCTD1, NAP1L4, OR4S1, RSBN1, RAB25, RNASE10, TGFB2, RPS27, SARDH, WDR70, SMG8, SLC27A1, OST4, GOLGA6L1, KMT2A, YARS2, RPS17, NUP153, PSMC3IP,
CTDSPL, TUBGCP3, ADORA2A, LGALS9, TUBB3, CCSER1, ORAI3, RPN2, ELOC, CCDC28A-AS1, THOC7, SLC17A2, TSPAN6, PEX16, DUS1L, NMRAL1, TMEM265, ABCB7, ITPRIPL2, NOP58, PLEKHD1, PIGN, IGFBP3, RAC3, TRIB1,
NT5M, RPS15, NOP56, GINS4, MED7, ZBTB24, BIRC5, UTP18, NDUFS3, UXT, HIRIP3, RFX5, HMGCS2, VWA3A, VMP1, TUBB8, MATCAP1, C17orf100, KREMEN2, HSBP1, HCN4, SSBP4, BASP1, RBPJ, CYP4B1,
C12orf75, CFD, ABI2, NPPB, CIMAP1C, CYB5A, HPS4, IFT80, OSBPL3, VPS33B, KLRG1, AHDC1, NCSTN, NCR3, FRMD5, CCDC15, ZC3H13, FST, TTC23L, ITGB1, GLYAT, SLC19A1, CSNK2A1, DYNC2LI1, SEC23IP,
WAS, SAP25, FRMD6, CAMK2D, CLPSL1, LCE2B, CLXN, B3GNT8, ELN, FSTL3, BPHL, CXCL3, ATP6V0A4, GPATCH1, MAGEL2, ITGA5, GGT1, SEC31B, ENTPD7, CFAP47, CABP1, FBXL13, EVX1, RGS7BP, RYK,
CT55, MCMDC2, GAB3, APOA4, AKR1A1, SYF2, RND3, C16orf46, COMMD1, EGR1, ITGB3BP, SHE, RRM2, PHACTR4, B3GLCT, ZSWIM2, KLRB1, SLC2A3, CUTC, RTL5, LTBP2, ZNF436, PRSS1, SNX2, CHST14,
MKX, SPATA6, CAAP1, EOMES, MACO1, GGT7, NSD3, LEPR, LRRC17, PGC, YIPF1, TMBIM4, WBP2, CCDC172, TSEN15, SLCO6A1, FARS2, OR8B12, SPAG1, USP40, POU3F1, EIF3J, C5, STK24, HMX1,
ARHGAP26, SYN2, C8orf44, ARHGAP40, TLK1, SLC25A16, CENPU, CCDC13, SGPP2, AFF2, CIMAP2, CALY, CDC20B, TM4SF4, NWD2, KPLCE, NNMT, PIK3R3, EPHA4, LIN28A, TUBA3E, PANK1, DAO, CYP2C9, ZNF57,
KLF3, MRRF, ABCC1, SLC22A6, PRAC1, C8orf48, RBMXL3, PRR16, SORBS2, RIMS3, INO80D, PRAMEF4, PLEKHA7, ROPN1, STAG3, CALB2, RGPD1, RAB6D, PAX3, NEXN, DPYS, SLC38A11, RUSC2, C1orf159, RHOT1,
C1QB, TBCK, LZTR1, H1-3, TSSK3, UCMA, ST7L, PLXNB3, OR52A5, CLDN20, HTR2B, MINDY2, KIAA0319L, TMEM38B, DDX53, PAK6, MGST2, C1orf226, IL23R, DOCK11, SPDYE4, ZSCAN23, KICS2, GLYATL1, ZNF559,
TCF7L2, TNFRSF8, PGK2, AGBL4, COLQ, TEX13A, CUX1, HMGCL, SHISA4, TSPAN19, PPP4R3B, ODF4, GDF10, MAST2, PRR19, MTMR3, ZRANB2, AGMAT, TBX22, FBXO6, NMUR2, ZSCAN31, WASL, HOXD4, GLDC,
MRE11, MAN2A1, EPO, ITPRID1, KCNH8, TESK2, COA6, ZNF182, DSEL, CAPSL, SERPINA3, LINC02874, PEG10, TASOR2, HDAC9, ZSWIM6, C1orf185, PVALB, SNAP91, MFRP, GIPC2, ANO4, IQGAP2, AGO1, ZNF25,
ZXDB, MBTPS2, CCNB3, TIE1, ATP5F1C, DRC11, KATNAL2, TLCD5, KMT5A, MMAA, TPP2, TRIM38, RAP1B, PARP14, AUH, ORC2, SLC18A1, BSX, OXER1, SCAMP2, BARHL1, HIP1, PIWIL2, TMEM154, SHOX_Y,
AP1S2, CAPRIN2, ZCCHC4, TAS2R30, SDC3, CCN1, C9orf57, RPL22L1, HYCC1, HAVCR2, SEMA3E, LEKR1, SPCS2, UGT2B28, ZNF746, SMIM48, NUDT22, AHSA2P, COQ8A, TNRC6B, C12orf71, CASP8, FOXI1, MCRS1, FKBP2,
MAN2B2, RALGPS2, ZNF256, SIRT1, HOXC6, ZNF776, GCFC2, DOK6, TATDN1, MTRNR2L10, DGKG, ACTRT2, SGK3, HSD17B7, TWF2, C20orf202, FRA10AC1, SLK, CAPN5, CLSTN3, SMAP2, DNMBP, MEIS1, C5orf58, TEX38,
RESP18, APC, EIF5B, MRNIP, MAP2K2, CCDC9, SGTA, CSTA, ATPAF1, HTRA1, RSPH10B2, GRIN2D, OSTF1, GLI1, MOG, NEDD4L, CRIPT, SEMA6D, CEACAM4, AREL1, LIN9, PTEN, ASPH, LSP1, C10orf62,
DOCK7, ZNF234, LRRC7, COLEC11, CLTB, NMNAT1, ATP11B, ZNF552, CMSS1, IFT74, BOLL, CLVS2, ADGRV1, BSPH1, TAS2R14, TRIM72, CSK, EPB41

Screen: Cell-essential genes and growth restrictive genes in MCF-7
The authors screened breast cancer cell lines in the presence and absence of estrogen to look for genes whose loss could confer growth in the absence of estrogen and genes whose loss affects cell viability.
Cells: MCF-7 (Breast Adenocarcinoma Cell Line)
Setup: Timecourse, 4 Weeks
Phenotype: cell proliferation
